SH3BP2
Homo sapiens, CM4AI KOLF21J CRISPRi Gene Perturbation Atlas, Harmonizome

Up-regulated genes (240):
XCR1, RGS17, NR1H2, GFRA4, SRMS, CD68, LONRF3, ZNF107, EDDM3A, SPMIP10, C20orf202, CCDC150, WDR36, CLTA, TBC1D26, TGM6, KRTAP5-2, UMODL1, PTPRU, GPR157, PCDHGA7, GOLGA8N, PAGE4, DGKZ, OSR2,
CABP5, TAS2R43, TMEM151A, MIOX, TEX12, GATA3, SNTG1, STAP2, IL5, VAPA, SELPLG, CFAP299, LCNL1, SNX22, CCNA1, CRYBB2, ALOX5AP, DYNAP, CATSPERD, TEX13C, AVPR1A, SELP, SOWAHA, ATOH8, LCT,
MYF6, MAP3K19, POTEI, LGALS2, CHI3L2, CPO, TMPRSS13, GMPS, PAIP1, ABCF3, LYLDT1, GARIN3, CYP27B1, AMPD1, TLE6, FAIM2, APOL6, MAGED4, MYBPHL, SLC30A2, CHRNA10, CEMP1, NPC1L1, GCNT3, PCDHA8,
GREM1, NCKAP1L, NEUROD2, CSRNP2, DNASE1L2, P2RY11, MOV10, PLPP4, LGI1, XPO7, HBA1, SIGLEC11, FPR2, KCTD19, CELA2A, FOXG1, LRRC43, CTXN2, LAMA4, TCERG1, APOBEC3H, GPR176, IGF2, NODAL, TDRD9,
ASIC4, DLK1, TIGIT, DPRX, ROBO4, SPI1, GATA1, YIPF7, SPINT3, CD177, JADE2, TTLL8, TEX48, TDRD6, GALNT15, PBOV1, KLK12, TMEM191C, SPRR1B, C7, GRP, FYB1, OCIAD1, SLF2, PTPRH,
NAA40, UCN, SUSD5, ODAPH, BTNL8, TPPP2, SNX20, C15orf62, IQSEC1, HSPA13, SANBR, TRIP13, TBCA, SLC22A7, TCP11X2, TMEM190, TMEM275, NKX2-6, TYR, OR1L6, ADAM11, MSX1, TLR8, IL10RA, CTXND1,
B4GALNT2, TSHZ1, CDH5, IP6K3, TMEM201, DRAP1, OGDHL, LRP4, OR2B6, LTK, STRADB, WFDC1, C3orf22, NAP1L1, CA9, RIC8A, CCDC85B, NOG, TCP11, OOSP3, HGSNAT, IGFLR1, NPIPB8, TNFRSF13B, FEZF2,
RORC, LTA4H, LRRC25, CAPSL, PAX9, PNPLA1, GRIA3, GAPDH, HAO2, IQCN, LAMB3, ADRA2A, LIX1, MSC, DNASE1L3, NOTUM, PSG7, MYH7, ATP6AP1, SHFL, NPNT, PCDHGA3, JAM2, LYZ, PDLIM2,
SCGN, HOPX, UTS2R, IL40, ANKRD30B, ARRDC5, SRRT, BMP3, UMOD, GARIN6, USH1C, SYNGR4, CENPX, LBX2, STPG3, KCNA6, CHRD, CFAP47, OR5B2, ARGLU1, NKX6-1, EMX2, CSNK1D, DDN, TKTL1,
PGLYRP2, CBLN3, TSPAN8, RETN, MS4A8, TNNI2, SLC6A7, PLA1A, DOP1B, POU3F2, PRR35, PABPC1L, LGI3, FAM177B, GPR162
